Set: Flutamide_HS-578T
Species: Homo sapiens
Database: Harmonizome dataset Tahoe Therapeutics Tahoe 100M Perturbation Atlas
Description: Flutamide perturbation in HS-578T cell line (Tahoe Therapeutics)
Set type: drug perturbation
Association: gene-drug perturbation associations by differential expression of gene following drug perturbation
Measurement: gene expression by RNA-seq

Increased expression (100):
FN1 SERPINE1 MT2A CD44 VIM LOX STC1 ITGA2 GAPDH NDRG1 TFPI LDHA COL6A3 WWTR1 HAS2 LOXL2 KLF7 IGFBP3 TOP2A ARRDC3 MT1X LGALS1 KLF6 TIMP3 CALM1
IGFBP7 ECE1 VCAN YWHAZ MICAL2 TM4SF1 CXCL8 IFI6 NFE2L1 CALR POSTN MKI67 STAT1 LMAN1 BNIP3L INHBA MAP1B ANTXR2 F3 ATP13A3 PLAUR TIMP1 CENPF ERRFI1 ITGA5
ELL2 PPFIBP1 DUSP6 ARL6IP1 SDC2 ITGB1 CDC27 DCBLD2 MAP4K4 ANGPTL4 MIB1 SPTBN1 PRELID2 SCARB2 ANKRD12 FBXL13 CTSB ESYT2 HLA-B ICAM1 PFN1 CD59 SIPA1L3 OSMR YEATS2
S100A6 ANKH MARCKS MTSS1 VEGFC DAB2 MRPS6 RICTOR FLNC SQLE SOX9 SGIP1 ITGA3 CKAP2 IKZF2 NT5E NPC1 LAMC1 CA12 SFTPA2 AKAP9 GJA1 PYGL CBX3 CENPE

Decreased expression (100):
- HSPA5 (heat shock protein family A (Hsp70) member 5)
- CDH13 (cadherin 13)
- COL1A1 (collagen type I alpha 1 chain)
- FNDC3B (fibronectin type III domain containing 3B)
- CADM1 (cell adhesion molecule 1)
- HSP90B1 (heat shock protein 90 beta family member 1)
- AHNAK (AHNAK nucleoprotein)
- RPS6 (ribosomal protein S6)
- COL5A1 (collagen type V alpha 1 chain)
- SPOCK1 (SPARC (osteonectin), cwcv and kazal like domains proteoglycan 1)
- KCNMA1 (potassium calcium-activated channel subfamily M alpha 1)
- TRIO (trio Rho guanine nucleotide exchange factor)
- COL1A2 (collagen type I alpha 2 chain)
- ZFAND3 (zinc finger AN1-type containing 3)
- ADAMTS6 (ADAM metallopeptidase with thrombospondin type 1 motif 6)
- CALD1 (caldesmon 1)
- NAMPT (nicotinamide phosphoribosyltransferase)
- SOD2 (superoxide dismutase 2)
- GOLGB1 (golgin B1)
- ANKRD11 (ankyrin repeat domain 11)
- SQSTM1 (sequestosome 1)
- RPL35A (ribosomal protein L35a)
- RBMS3 (RNA binding motif single stranded interacting protein 3)
- IER3 (immediate early response 3)
- COL7A1 (collagen type VII alpha 1 chain)
- PTMA (prothymosin alpha)
- FBN1 (fibrillin 1)
- CANX (calnexin)
- IARS1 (isoleucyl-tRNA synthetase 1)
- NALF1 (NALCN channel auxiliary factor 1)
- PTK2 (protein tyrosine kinase 2)
- SEMA5A (semaphorin 5A)
- ZSWIM6 (zinc finger SWIM-type containing 6)
- QKI (QKI, KH domain containing RNA binding)
- GBE1 (1,4-alpha-glucan branching enzyme 1)
- HSPA9 (heat shock protein family A (Hsp70) member 9)
- MAP4 (microtubule associated protein 4)
- GNB1 (G protein subunit beta 1)
- GARS1 (glycyl-tRNA synthetase 1)
- GFPT1 (glutamine--fructose-6-phosphate transaminase 1)
- ACTG1 (actin gamma 1)
- ASAP1 (ArfGAP with SH3 domain, ankyrin repeat and PH domain 1)
- ZFPM2 (zinc finger protein, FOG family member 2)
- TPM1 (tropomyosin 1)
- TRPS1 (transcriptional repressor GATA binding 1)
- IL6ST (interleukin 6 cytokine family signal transducer)
- TPM4 (tropomyosin 4)
- RPL5 (ribosomal protein L5)
- HERPUD1 (homocysteine inducible ER protein with ubiquitin like domain 1)
- PFKFB4 (6-phosphofructo-2-kinase/fructose-2,6-biphosphatase 4)
- CTNNA1 (catenin alpha 1)
- RPS8 (ribosomal protein S8)
- TSC22D2 (TSC22 domain family member 2)
- ZCCHC7 (zinc finger CCHC-type containing 7)
- SUPT3H (SPT3 homolog, SAGA and STAGA complex component)
- WSB1 (WD repeat and SOCS box containing 1)
- PSD3 (pleckstrin and Sec7 domain containing 3)
- AGAP1 (ArfGAP with GTPase domain, ankyrin repeat and PH domain 1)
- MTDH (metadherin)
- UBE2E2 (ubiquitin conjugating enzyme E2 E2)
- TPT1 (tumor protein, translationally-controlled 1)
- FOXP1 (forkhead box P1)
- RBM39 (RNA binding motif protein 39)
- KDM4B (lysine demethylase 4B)
- P4HA2 (prolyl 4-hydroxylase subunit alpha 2)
- ASPH (aspartate beta-hydroxylase)
- RAB1A (RAB1A, member RAS oncogene family)
- IRF1 (interferon regulatory factor 1)
- FGFR1 (fibroblast growth factor receptor 1)
- PTPRG (protein tyrosine phosphatase receptor type G)
- ABI3BP (ABI family member 3 binding protein)
- MAML2 (mastermind like transcriptional coactivator 2)
- DYRK1A (dual specificity tyrosine phosphorylation regulated kinase 1A)
- DGKI (diacylglycerol kinase iota)
- MYH9 (myosin heavy chain 9)
- CUX1 (cut like homeobox 1)
- SAMD4A (sterile alpha motif domain containing 4A)
- DSTN (destrin, actin depolymerizing factor)
- MACF1 (microtubule actin crosslinking factor 1)
- SERPINE2 (serpin family E member 2)
- TARS1 (threonyl-tRNA synthetase 1)
- CNTN5 (contactin 5)
- RPLP1 (ribosomal protein lateral stalk subunit P1)
- RHEB (Ras homolog, mTORC1 binding)
- HNRNPA2B1 (heterogeneous nuclear ribonucleoprotein A2/B1)
- NEK10 (NIMA related kinase 10)
- PALLD (palladin, cytoskeletal associated protein)
- TMSB10 (thymosin beta 10)
- SLC39A14 (solute carrier family 39 member 14)
- EXOC4 (exocyst complex component 4)
- POTEF (POTE ankyrin domain family member F)
- DDX17 (DEAD-box helicase 17)
- TBC1D22A (TBC1 domain family member 22A)
- SPDYA (speedy/RINGO cell cycle regulator family member A)
- LPP (LIM domain containing preferred translocation partner in lipoma)
- TFG (trafficking from ER to golgi regulator)
- NABP1 (nucleic acid binding protein 1)
- HYOU1 (hypoxia up-regulated 1)
- PPP1R15A (protein phosphatase 1 regulatory subunit 15A)
- ITPR1 (inositol 1,4,5-trisphosphate receptor type 1)
